Dysregulates Neighboring Galnt17 Auts2 GSE132684 7
Mus musculus, Enrichr library RNAseq Automatic GEO Signatures Mouse

Study: GSE132684
Set type: genes differentially expressed between conditions of a GEO RNA-seq study

Up-regulated or higher (250):
2810459M11Rik, Tmem176b, Pank3, Zic3, C130074G19Rik, Pcdha9, Efnb2, Dab2, Ptchd1, Pik3r3, Ddr2, Shisal2b, Pcdhgb8, Ak4, Gm15238, Tnc, Ajuba, Usp9y, Gpr3, Angpt1, Ppp1r3e, Mrpl48-ps, RP24-229E19.1, Gm6649, Ralyl,
Spred2, C1qtnf12, Fndc10l, Gm14760, Ugdh, Zfp597, Prnd, Fgf14, Cpne2, Nat8f4, Ptges, Klf7, Dcn, Cpz, Cldn5, Ncan, Rag1, Myocd, Cdh8, Copb1, Arl5b, Cripto, Grik2, Ndufa3, Gm6645,
GM21738, Stmn1, Pcdhgb4, Tmem260, Psmb5, Mfge8, Klhl28, Sae1, Gm45062, Gm26566, Sprn, Amer2, Cdh7, Proca1, Gsr, Gm6969, Ets1, Dok4, Nxpe4, Loxl1, Nsg2, Serpinb2, Kctd10, Gbp7, Slc5a2,
Slc7a8, Pcdhga5, Gm28438, Gm10182, Crym, Grm5, Hic1, Neto2, Shroom4, Drc5, Ipcef1, Synpr, Perm1, Lemd1, P4ha3, Kcnip3, Zfp84, Bst2, Rpl10, Capza1-ps1, Syce2, Mrpl14, Nr4a2, Larp7-ps, Rfx4,
A830018L16Rik, Cd44, Gask1a, Ednrb, Gprin3, Rlbp1, Ntn4, Prcp, Inka2, Slc30a7, Xrcc5, Emilin1, Ttc9b, Pcna-ps2, Rif1, Slc30a10, Smad1, Slc14a1, Nr4a1, Gm21769, Micu3, Swap70, Stard4, Gpr84, Slc40a1,
Scml2, Tst, Knop1, Fndc3b, Ramp1, Jazf1, Coq10b, Gm6063, Zic4, Frem1, Irx1, Cnn2, Rtp4, Nrep, Tpbgl, Lhfpl2, Parp14, Ptpn2, Cthrc1, Vwa1, Phex, Lnx2, Spaca1, Arf6, Galr1,
Hey1, Cideb, Mcm2, St3gal5, Igfbp2, Rpl34-ps1, Tlr6, Kansl1l, Ifi44, Eomes, Cacng4, Ppp1r21, 6820431F20Rik, Gm9892, Egr4, Sstr2, Tnfsf10, Rem2, Gcnt1, Peli2, Cd209f, Rnd3, E2f3, Gm21092, Eif2ak2,
Ddx3x, Fos, Lyz2, Foxn2, Entpd4, Sh3pxd2b, Gm5920, Camk2d, Lig4, Nr4a3, Fastkd5, 1700048O20Rik, Rps15a-ps8, Nipsnap3b, Gsap, Tex15, Fstl5, Clic1, Phf13, Tmem40, Pdik1l, Aplnr, Entpd4b, Zfp36l1, 2610005L07Rik,
Cyb5r4, Sp100, Tspyl5, Rybp, Tnni3, Rcbtb2, Gm10557, Dennd11, Sowahc, Col2a1, Tle3, Rpe, Ppp6c, Gtf2e1, Spata13, Ndufab1-ps, E030037K01Rik, Papolb, Gm14308, Gm16867, Lmntd1, Pcdh20, Cntf, Emp2, Kcnq5,
Gbp3, Samd9l, Mcm3, Oas1a, Iigp1, Ndufa12-ps, Ccnd1, Gm6483, Mid1-ps1, Gm16425, Mest, Mgll, Ifitm3, Dcun1d3, Lgals1, Igflr1, Dach2, Klhl9, Nuak1, Kcnmb2, Pop1, Slc38a3, Npas4, Neurl1b, Aqp4

Down-regulated or lower (250):
Tm7sf3, Adra1a, Chpt1, Fam169a, Chd9, Ramp2, Pde7b, Ucp2, Cep85, Gm8615, Sdc4, Anxa11, Gimap6, Trim9, Klhl33, Ttyh1, Arrdc2, Myo7a, Selplg, Gas1, Adamts2, Ptprm, Paqr5, Capza1, Kcna5,
Mast4, Itgav, Cdkn1a, Tekt4, Lrrc8a, Htra1, 5930422O12Rik, Casr, Gm11868, Ndufa12, Etnppl, Smox, Itih3, Nefm, Plat, Whrn, Tns3, Phka1, Tshb, Oprk1, Gm9821, Pde5a, Plekhd1, Sult1a1, Zcchc24,
Slc35f4, Chrdl2, Fgfr3, Gm8281, Unc5d, Aqp11, mt-Nd3, Tmc7, Cacnb2, Pnpla2, Washc2, Gm7224, Trpc3, Hapln2, Cacng6, Plce1, Gab2, Atosa, Aqp6, Il17ra, Bcat1, Irak2, Pcp2, Ms4a4a, Adipor2,
Ccdc141, Ccnb1ip1, Glt1d1, Pla2g3, Arl4d, Klf15, Cnbd2, Lfng, Glul, Vstm2b, Rasl11a, Cyp2j9, Hmgn2, Cldn14, Gm3555, Cyth3, Gm3252, Ly75, Kdm5d, Syt17, Gm4724, Thrsp, Traf6, Ddx3y, Exosc9,
Letm2, Arhgap39, Arhgef28, Fas, Polr3e, Phf24, Fhod3, Hepacam, FUT10, Fchsd1, Igfbp3, Mapk4, Ppp1r3g, Fam107a, Thy1, Ppp1r17, Dclk3, Gm2427, Nts, Timp4, Nefh, Smim3, Camk1g, Ajap1, Rtkn,
Adamts3, Mertk, Hbegf, Slc22a15, Eml5, Slc2a1, Zbtb16, Capn5, Eva1a, Olfml3, Cmah, Gm13534, Tfrc, St3gal4, Vmn1r-ps128, Rnps1-ps, Usp54, Vwde, Ca3, Gm14584, Phactr2, Cd163, Gng13, Mfn1, Sh3rf1,
Gm14292, Prr5, Rimbp2, Slc20a2, Rxra, Gm5828, Aff1, Sh2d6, Ak5, Sema4b, Dlg5, P4ha2, Camk2a, Errfi1, Phyhd1, Slc4a1, Lifr, Trmt9b, Amotl1, Mettl17, Samd11, Eif2s3y, Spsb1, Fkbp5, Ldaf1,
Mccc1, Edn1, Pitpnm3, Vamp1, Aars2, Ptpdc1, Gm3375, Frmpd1, Pgm2, Pcdhgb1, Gjb6, Nek7, Tsc22d3, Cbs, Rnf148, Anln, Mxra8, Il11ra2, Adamts16, Acer2, Capn11, Sgms1, Mt1, Eps8l2, Cntn4,
Uty, Plekhg1, Galnt1, Sgk1, Hif3a, Pnpla7, Plin4, Tmcc3, Gaa, Zcchc7, A930018M24Rik, Chn1, Npas2, Map3k6, Kndc1, Phtf1, Gm13394, Mical2, Adamdec1, Gypa, Extl1, AI429214, Rhob, Mfsd2a, Iqsec3,
Prodh, Synpo2, Atp10a, Clmn, RP23-179K7.3, Cyp2j12, Kcnn2, Sparc, Akain1, Parm1, Nsun7, Galnt17, Pcsk6, Shcbp1l, Pitpnm2, Ass1, Sytl2, Mt2, Miga1, Col5a3, Slc1a7, Gm2011, Ccn2, Prxl2a, Lcn2
